Organism: Homo sapiens
Source: CM4AI KOLF21J CRISPRi Gene Perturbation Atlas, Harmonizome

Up-regulated genes (260):
IGFBP2, FGF10, PCDH20, NRG1, FBXO47, MS4A13, MUC1, APPL1, IZUMO4, FGL2, CDKN3, FRG2C, PTTG1, ZNF705D, HTD2, FAM3C, ALLC, RAG2, SGCA, CLDN16, CNPY3, MAPK11, WDR46, SHROOM1, ACAT2,
TSPAN19, MYOM2, MTUS1, SLC6A18, PHOSPHO1, TPP2, B3GALNT2, NAP1L5, IGFBP7, PCDHGA1, KRT81, UGT2B17, NUCLEOLIN, GEMIN7, KCNV1, GPSM1, SLX1A, PRB3, CARD18, GATA4, TPR, MMP26, LOC122526780, WNT9B, TSPAN8,
CD80, PGM3, ACE2, GRK7, SLX1B, POU3F2, C3orf80, C1QTNF4, SERPINB3, EMG1, RAB6A, OR2AG1, P2RY2, RPS6KA5, CLDN15, CDH22, HS2ST1, OSTN, OR5V1, ELF2, LRRC10B, NOTUM, IGFBP1, FPR2, H3C13,
NEUROG3, NPC1, OLIG2, CHRM4, TESK1, C20orf204, PLVAP, PCDHAC2, TBC1D28, SASH1, ZNF596, ETV6, VDR, CILK1, EPGN, TMEM52, TNS3, CLPP, S100A6, FRK, OR1D2, OR4D9, CPA2, MOCS1, TNFSF8,
NOX1, CYB561D2, ASPA, TMEM170B, CD36, ZNF503, APOBEC4, TAF7, PKP3, MMRN1, CASQ1, ADGRD1, CYP4A22, UBE3B, GNG8, APOA2, ZSWIM1, PNKP, SSTR2, DNAAF1, PGA5, CD28, PRSS55, RHO, RPL35A,
FFAR1, RPS26, H3C14, PLET1, IQCE, GJC2, ADAP1, LPAR5, CD27, NREP, USP45, ZSCAN5C, F2RL2, BTBD1, GATA1, PALM3, MAGED4, P2RX6, IP6K1, MB, FBXO39, GTF2H4, KLK6, STX11, TP63,
SMIM35, SLC47A2, BCAM, GSG1, SPIN2A, OR2B6, CD160, PCDHB6, NOTCH2NLR, SRSF12, MYL7, DLX3, CATIP, TIGD5, CFAP70, HPX, TADA3, MRPL22, MROH2B, AFF3, CACNB2, ATOH7, FAM171A2, ABCB7, CAPZA1,
LYVE1, GFAP, PTPMT1, ACVR1C, BRWD1, C3AR1, CD79A, S100B, TMEM154, TAX1BP1, WFDC2, SLC25A37, HPR, KCTD12, FOSB, SLC9A4, H4C11, RBM38, CCR9, SNRPD2, GDF6, FOXA2, GLYATL1B, MYO1H, RLBP1,
NKX6-1, STOML2, LANCL3, TRANK1, PTPRQ, BDKRB1, C17orf113, TRPA1, CCNC, NMUR1, TFAP2A, TEX19, APBA1, KISS1, CRH, ASB9, ABCB5, CHTF8, GATA5, OR12D2, IMPA2, MAGEA10, DBNDD2, PLCXD3, MRFAP1L1,
SERPINB4, HNRNPH3, WNT2, ADTRP, OR1L8, SH2D6, TMPRSS12, ASPG, IFIT2, MAPK6, HDAC9, SLC6A7, MS4A5, NEK11, GLT6D1, TMEM184A, SLC9A2, PTPRH, MS4A15, MAP1LC3C, MIF, SPINK13, ANP32A, SLC6A4, STAP1,
TBC1D3I, GOLGA8M, BRDT, CFAP299, KCNS1, KCNE1, RHOJ, ATP2A1, SLC5A9, LEF1

Silenced gene: NPIPB4
